Organism: Homo sapiens
Source: BioGRID ORCS
Library: Avana (CRISPRn, knockout, Cas9)
Format: Pool, negative selection
Genes scored: 17670
Analysis: CERES
Hit criterion: Score.2 (FDR) < 0.05
Study: Meyers RM (2017), PMID 29083409

Hits (1742):
POLR2L EEF2 TBC1D3C SARS1 AIRIM PSMB3 BUB3 CHAF1B RAN KIF11 SS18L2 PSMA6 PCNA UTP4 CCT3 RPS20 DBR1 ATP6V1B2 SNRNP200 CDC45 RRM2 GINS2 YRDC RNGTT FARSB
POLR1C SBDS VPS25 KPNB1 ESPL1 LONP1 COPB1 DDX49 PSMD14 WDR82 VCP RPL12 SNRPB POLR2I DPAGT1 RACK1 EIF2S1 PFDN2 INTS11 SRSF2 POLR2J PSMD7 WEE1 XAB2 SNAPC1
POLR2A WDR18 UTP15 POLR3H RPS13 PRPF19 TUBB CHMP6 DHX37 ANKLE2 CIAO3 ATP6V0C RUVBL1 NIP7 MMS22L XRCC6 POLR2E PSMB4 PSMA3 RPP21 COPG1 TXNL4A NEDD1 RPL37 CDC27
LUC7L3 CRCP OSGEP RPL4 INTS9 PSMA1 SNRPD1 DDB1 CDC123 SNRPA1 PAFAH1B1 NCAPG SF3A1 POP5 MAK16 TOP2A COPS6 BUD31 FAU TBC1D3H PRELID1 TAMM41 GEMIN5 CDC5L SPC24
FBL RPS11 RRM1 ATP6V1A DUT SF3A2 RFC3 RPL23 PSMB5 BRF2 ATP6V1F NCBP2 PSMB6 LSM2 LRR1 YARS1 PSMA5 RFC2 TIMM10 CDK1 AFG2B SAP30BP DONSON SUPT6H CSNK2B
RNPC3 ETF1 AARS1 INTS3 RPS3 DNAJC17 RPL11 CCT4 HAUS1 SAE1 EXOSC8 NEDD8 SDE2 H3C15 MAD2L2 NUP43 SMU1 YJU2 HNRNPK SNRPD2 WDR43 MDN1 POLR3A RPAIN PRPF38B
ATP6V0B BUB1B SF3B4 YARS2 RPL9 SRBD1 EIF2B3 CDK7 SLC39A7 NELFB MYC POLR3B ACTR1A PLK1 SFPQ POLE2 TRMT112 POLD3 GPN2 ANAPC11 CDC16 PPP1R8 WDR74 SF3B5 RPL27
RABGGTA SOD1 NOC3L RPS8 MED30 MED11 PPWD1 PMPCB ZMAT2 MED8 ALG11 TIMELESS CPSF4 POLR3K NOP58 BMS1 CHMP2A RCC1 GTF3A POLR2D PSMC5 PRMT5 CDT1 SNRPF CDC7
DDX55 SPOUT1 RPL10A ATP6V1G1 CFAP298 THAP1 PHF5A SRSF7 CDC20 ZPR1 HEATR1 EIF3G MTREX NOL10 CDCA8 BUD23 CIAO1 RUVBL2 MARS2 PMPCA RPAP1 RPL3 CLTC IMP4 MASTL
NUP85 MARS1 DHX8 LTO1 DHX33 LSM7 ARL2 PDCD11 URB1 RPS9 PABPN1 SMC2 PPP1R2 RPLP0 DHDDS METTL3 CHEK1 RPL24 SENP6 DDX56 MCM7 SNRPE TAF6 BYSL LYRM4
UTP20 FNTB SF1 POLR1A RBM22 GUK1 PCBP2 ARMC7 RPA1 RPS29 EIF4A1 RPA2 ALDOA MCM5 RACGAP1 RPS16 FOXD4 HIRA TINF2 PGD TBCB CARS1 PDCD2 RRP12 TAF1C
EIF3A SF3A3 SSU72 DAD1 MVK MIS18A VARS1 SBNO1 NOL9 RPL19 EIF3CL PMF1 NACA PELP1 DDX41 ZNHIT2 HSPA9 NUP205 BIRC5 NLE1 UBE2N SNAPC2 SNAPC5 TXN ACTL6A
RPL18 XRN2 NARS1 POLR2C CENPW GTF2A2 TSR1 HNRNPC ZBTB11 NOP9 PSMD3 SF3B3 USP5 TARS1 ECD PUF60 BCL2L1 KRI1 PELO TRNT1 RPP40 RSL24D1 NUP93 EFTUD2 TCP1
RBBP6 UBTF KARS1 MMS19 SUPT5H NCBP1 PFDN6 USP36 PPP2R1A IK DTL NOP56 CLNS1A CDC23 PRPF38A TRRAP GRB2 CNOT3 POLR2B MRTO4 DYNLRB1 AURKB SYF2 RBM25 EP400
EIF5 NIFK TRAPPC3 KANSL3 CMTR1 RPS12 HNRNPH1 RPS6 EXOSC6 RNMT BRD4 ZNF830 RMP64 COPS5 USPL1 COPA ISG15 NVL NUDT21 RPL14 HSPE1 RBM8A GRWD1 NCAPG2 GSPT1
QARS1 SNAPC3 SNRNP25 CAPZB MRPL21 HYOU1 PDRG1 SF3B1 PAM16 RABGGTB TUT1 U2AF2 PSMD4 CHERP RPS19 ACTR2 RPL7A NUP88 ISY1 RPN1 THOC7 IARS2 NELFA PRPF31 SLU7
UFM1 RAD9A RPL7 RPLP2 SNW1 NOP2 ECT2 NUS1 RPS15A ALG2 ROMO1 VPS13D H2BC11 TAF8 CDK9 SEC13 PPP1R12A GINS1 CHORDC1 PKMYT1 MTBP CPSF1 TOMM22 NUP133 EIF3E
SCFD1 SNRPC HAUS5 SAP18 XPO1 LETM1 PKM TBCC SCAP DTYMK SRSF3 KIF23 WDR73 ABCF1 PRC1 PAK1IP1 LSM8 MTOR SUPV3L1 CIAO2B PPP1R11 RPS28 EIF1AD NUDC YKT6
COG3 BOP1 RPS3A MCM2 SEPHS2 AK6 NAA50 PRPF8 IARS1 CCNA2 HSPA5 GPN3 MCM4 CHAF1A COPB2 RRS1 XPO5 TTC27 WBP11 GTF2B RBBP5 UFD1 SNU13 MCM6 GARS1
UBL5 TUBGCP2 WDR75 IMP3 ELP3 DNM2 EXOSC4 NOP16 NMD3 PSMC3 NOB1 TRAPPC1 GAPDH ELOB ZMAT5 SHQ1 DDX51 TRIAP1 NFS1 RPL32 EIF4A3 NCAPH2 STRAP UBE2M OIP5
CLP1 TRAPPC8 UPF2 ZNHIT3 H2BC4 KIN ORC6 SMG5 EIF3I DDX47 RBM28 GPN1 FMC1-LUC7L2 UBR4 MIS18BP1 CENATAC ACTR8 SART1 PWP2 DYNC1H1 GINS3 USP8 RPL8 TRAPPC5 NOL6
ILF3 CNIH4 PRPF6 SMN2 DYNC1I2 DCTN6 NFYC MRPL33 RPL17 MAT2A RAE1 CTCF INTS7 RSL1D1 PRPF3 ARIH1 ISCU TUBGCP5 U2AF1 CKAP5 POLE NDC80 RBM39 NAT10 ACIN1
PRMT1 DDX42 TMED7 NOC4L SACM1L EIF2B2 MRPS21 WARS1 SRP14 CDC6 EBNA1BP2 WDR3 GNL2 UBA2 GTF2E1 PTPN23 RPL35 TANGO6 DCLRE1B RPS27A DDX10 TARS2 GPS1 PRIM1 PSMD6
NSMCE1 CCT2 ATP2A2 LSG1 SMG6 RIOK1 SPCS3 ENO1 HARS1 XRN1 CHCHD1 SEH1L BRIX1 MRPL57 SLC7A6OS TSG101 MED6 DDX54 ATP5F1D METTL16 PCID2 PSMG4 WDR77 GTF2F2 NAA15
PPP1R15B MRPL10 U2SURP DHPS TTI2 GGPS1 WNK1 NHLRC2 DCTN5 H2BC13 TICRR TNPO3 WDR5 GINS4 BORA HAUS4 CDC40 CRKL MRPS23 ANAPC4 CWC22 CACTIN SYMPK NAPA RPL18A
RBM17 RBM19 ELP1 SSRP1 CSTF3 CPSF2 ST20-MTHFS ELAC2 PSMA2 RPAP2 RPL5 WDR7 HMGCS1 TRAIP SNRNP40 SASS6 ALG14 ELP5 CCAR1 TAF5 SF3B2 PIK3C3 EXOSC2 EPRS1 DMAP1
RPP30 GNB1L CCNH TONSL DENR NOP10 DIS3 RPE SEC61A1 TUBG1 RPL23A UQCRH CIAPIN1 SNRNP35 PHB2 EXOSC10 EIF3B MED26 HYPK HNRNPM PSMD13 TPR MCM3 VMA22 PHB1
DDX11 DPH3 GTF2H1 EIF3D VPS41 CENPA CRNKL1 POLR2F EIF3M PGS1 ALG1 EIF3F WDHD1 PDAP1 MTPAP PLA2G10 IPO7 TAF10 POLR3D CENPK DDX23 AGAP6 SRSF11 RFT1 H2BC6
LSM3 GRPEL1 RANGAP1 PCBP1 PSMG3 KTI12 SRP54 RPS25 AFG2A DNAJC9 ANAPC2 MNAT1 CEP131 INTS5 RPP14 POTEG PYROXD1 SMC4 CENPN URB2 NSF MRPL49 PTCD3 RPS17 PI4KA
VIRMA FBXO5 SPCS2 RGPD6 TIMM44 SNRNP70 SMG1 FCF1 GTF3C6 NSMCE3 CPSF3 TPI1 SNAPC4 UROD PPP1R10 NCAPD2 ELL PCF11 CNOT1 WDR55 RAD51C TRAPPC4 BRCA2 CUL1 HINFP
EEF1A1 COPZ1 TIMM13 RPL27A TSPYL5 NOC2L SNRNP27 EIF6 NCAPD3 VPS51 FERMT2 KRABD5 AARS2 TAF7 PPA1 C19orf25 XRCC3 RBBP4 POLD1 GTPBP4 COPE TEX10 GEMIN6 TOP3A DNM1L
RFC5 SMC3 METTL14 PSMA7 MVD RNF4 NRF1 NPLOC4 HAMP SART3 SPC25 JAZF1 MRPS31 RBBP8 DHX15 LSM4 MRPL4 TBL3 GJA3 DARS1 NXF1 EXOSC1 MRPL15 HJURP RPL36
ELP6 BANP CTDP1 AHCTF1 POU5F1B C19orf53 THOC1 RPL6 RPL26 CDC37 ERH FAM86B1 RAD51D RPF1 ORC1 TLN1 TERF2 POLR1H UPF1 LINC03124 TARDBP ATP5MF ACTB PSTK AP2S1
RPS24 RPS15 CMPK1 NUF2 COPS3 ATP1A1 YJU2B EIF4E PSMA4 NAE1 RTCB HSPD1 RCC1L GBF1 TTC4 CDC42 MRPL12 RBM14 ARGLU1 POLR1E UBA5 UTP18 SOD2 RPS2 LRPPRC
POLR2G RBAK-RBAKDN NOP14 RPS5 COPS8 GGTLC2 ILF2 NDC1 FDXR RNF8 PPP4C PPIL4 CEP43 PSMD2 CHMP7 KMT2D RPN2 PSD4 ZNF492 PAXBP1 POLR3F FAM25G DDX24 TRAPPC11 THOC3
SRCAP BRF1 TOMM40 SMG7 CCDC86 CCDC174 ATR TPX2 ATP6V1E1 SMARCB1 ZNF207 ZCRB1 CDCA5 CSE1L H2AC20 FIP1L1 INTS4 EIF2B4 PPP1R7 TFRC RPLP1 CDIPT EWSR1 CDK11A EIF4G2
ERCC2 SRP72 NPAT SETD1A PPP6C PRPF40A IPO11 DDX18 MED17 NDOR1 MED4 RINT1 TUBGCP3 ANKRD20A2P TTI1 NUP107 NOL7 DPM2 IFITM3 POLR2K ZC3H18 GTF2H2C NAA25 NUP160 DNAAF10
MRPS11 NUP153 RPA3 ATP5F1C TSEN2 EIF3H TUBGCP4 HSD17B12 URI1 MRPL43 RBM48 KCMF1 ATP5ME MCM3AP NUTF2 MRPL27 MRPS9 NRDE2 SNRPG RNF168 EXOSC5 MRPL53 PTPN11 AURKA RPL31
ASF1B ATL2 DHX16 SUPT16H AFG3L2 OR4F4 GEMIN4 AP2M1 CHD4 REV3L RAD21 PRORP MRPS34 CEBPZ RRN3 FXN RHOQ UTP3 YEATS4 CCNL1 EEF1G RAD51 COX17 YPEL5 GTF2H4
PSMD11 NUBP1 EMC3 STRIP1 INTS10 ARMC5 INTS1 ZSCAN20 POLR1F ZNF559 MED22 PSMD1 729574 THAP11 SRP68 CDK2 IPPK ALG1L1P ARF4 METTL1 NOTCH2NLA USP10 POLR1B HMGCR CSTF1
PPAN TRPM7 DICER1 UBA3 GPX4 TUBGCP6 NUP98 PSME1 TBCA GTF2E2 SNIP1 ZC3H8 TSEN54 EXOSC7 OLFML3 SRRM1 SURF6 DDX27 MRPL38 DDOST TPT1 PPP2CA PSMB2 NBPF3 FBLIM1
PHF12 TFAM PRKRA NPIPA1 MRPL16 ADSL DDX21 HARS2 ADAR RPL15 SKIC8 KAT8 TOMM20 COX7C PSMC6 LARS1 HGS THOC5 RBMXL1 ZNG1B STX5 SRSF1 OSTC GDI2 PEF1
AQR TICAM2 DOHH MFAP1 FEN1 KRTAP5-7 CYCS RAD17 OTX1 CHCHD4 STIL CTR9 EEF2KMT GET3 FARSA ZWINT GFER ISCA2 VMP1 ESS2 MRPS18B NMT1 TMSB10 RRP7A SRSF10
TEAD3 KAT5 PRPF4 PNPT1 TERF1 MRPL14 DDX20 EARS2 MED18 RPL13 RIOK2 SMARCE1 CHMP5 PPARGC1B CPSF6 IPO13 PPP2R3C RPL34 RAB10 ARGFX ESF1 SEC63 PREB PLK4 AGAP5
DHX36 MEPCE ZNF217 FNTA ANAPC5 MRPS14 RPS14 TNNT2 ARHGEF7 MYBBP1A FARS2 VHL MRPL41 ZFP69B ABCE1 PIK3R4 TKT COASY YBX1 ARCN1 TMA16 WDR12 GLE1 POLR2H CAPRIN1
H2BC14 SPATA31A6 DR1 ZW10 COPS4 RPS18 GCN1 NDUFS5 CTU2 LRRC37A3 NOL12 MRPS6 HAUS6 HDAC3 PPIL1 ATP5F1E SIN3A NBAS PPRC1 PAF1 GOLGA8K TOPBP1 KRR1 PSMC1 SDHD
KCNA10 RARS2 STX18 MPHOSPH10 ZNF407 PABPC1 SLC25A3 POP1 VMA12 NOPCHAP1 MRPL34 KANSL2 COA7 PSMC2 PSMG2 HMGA1 QRSL1 EEF1B2 UBQLN4 WDR1 ISG20L2 ERVW-1 SKP2 SAP130 ATF4
HNRNPU USP18 KRT10 KIF18A CRIPTO RCL1 METTL17 RRP15 DDRGK1 POLR3E NASP TTK GPR61 MRPL20 RPSA PLRG1 NOM1 KRTAP4-2 DNAJA3 BANF1 SRP19 CCNB1 GRSF1 NOLC1 PWP1
MRPS10 WDR46 TUBB8 UBE2I ZNHIT6 TMEM258 GTF2A1 SPDL1 HAUS8 MST1 PTPA MRPL55 MRPL45 NHP2 SLC35B1 ERAL1 PRRC2A SMC5 MLST8 MTRNR2L8 OR7A10 MRPS35 PRELID3B BRCA1 SNRPB2
VPS18 HNRNPL ZNG1C NSA2 ZNF816-ZNF321P PRODH GPI YAE1 RNPS1 RPTOR GMPS MRPL3 AKIRIN2 GTF3C5 TTC1 TBCD SRRT AAMP DDN H3C1 CDC73 PPY TELO2 MRPL2 SARS2
POLA2 NDUFB7 BCLAF1 PTPMT1 KLHL11 ACTR6 ILK ATP5F1B CFL1 DRG1 SNF8 BRAT1 ACLY PCSK9 NAGLU MRPL35 PPIA CTNNBL1 CLSPN LAMTOR4 TSFM H2AX ARF1 SRFBP1 SRPRB
HS6ST1 BRD2 CINP MRPS7 PNN SEM1 CHMP4B SGO1 PES1 SUGP1 RNF20 MCL1 KLC2 RMI1 MBTPS1 SEC62 EIF2B1 PYM1 ATRIP RTF1 ZC3H13 PDZK1IP1 UXS1 MSTO1 WDR26
UQCRFS1 POP7 EIF4B LCMT1 PDE4DIP RPF2 BCAR1 UFL1 AURKAIP1 UBAP1 NDUFB4 STRN ELP2 SMNDC1 TBCE TWF1 MRPS12 BUB1 MYCBP ZNF284 DERL2 MFN2 MRPS18A SNUPN ZNF676
TP53RK LCE1C ATP5F1A NOL8 MRPS5 PTBP1 TGS1 CCNK IFITM2 NCAPH MED9 ACO2 GTF3C2 COG2 NUP155 TTF2 GMPPB RUMY2 FAF2 CDK6 LRRC37B CCT6A ACTR1B UTP11 OR7A17
FAM32A CACNB3 PMVK DDX59 PPIE TADA3 EIF1 EAF1 NCOA4 WDR24 VPS28 TIPIN NDUFA11 CCDC59 ANAPC1 PSMD12 PGAM1 HSP90AB1 SDHC FCGR1BP AHCY TOE1 CSDE1 MRPL24 EXOSC3
ZFC3H1 RRP1 MIB1 AQP7 TBC1D3B OR7D4 TAF1B WDR25 VARS2 MED21 MYO18A TMEM97 PRKRIP1 GOSR2 NRDC CENPH SNRPD3 PFDN1 HLA-C DBF4 ATXN7L3 TFIP11 GFM1 PDCL H3C13
DCTN3 TEN1 EIF4G1 NRBP1 DNAJC11 H2BC15 EEFSEC RPL38 CBX1 SYS1 MRPL54 TMEM184A INS C1QBP CENPC GSTT2B DOLK RPAP3 FNBP4 POLD2 SEPSECS RPL17-C18orf32 LAMTOR2 PFDN5 RPS7
KIF18B XRCC2 EMC1 INCENP BCAS2 SSBP3 ABT1 NFYB UBE2D3 EFL1 RPS23 ABHD11 PSMB7 NUDT4 PHAX LSM11 MRPS16 C9orf78 CAP1 MED28 ZBTB17 NUMA1 CEP68 F11R AAAS
NOMO3 ZNF253 NPM1 NAF1 INO80 SPTLC1 RPL41 ATP6V1H PC BAP1 NPM3 MRGBP PPIH UTP23 COQ4 DMRTA2 H2BC3 EXOC3 H2AC12 EPN3 IPO9 TIMCC RBM33 GEMIN7 CDC42SE1
NUP214 SEC16A UNC50 SKA3 MRPL32 RABIF EIF5A ANKRD49 MRPS28 NFRKB WDTC1 UTP25 NUFIP1 BAK1 MOG EMC7 CWF19L2 POLRMT RSRC2 PTCD1 UFSP2 BRK1 IMPDH2 YTHDC1 PRAMEF5
THAP12 MCMBP POLG2 GOLGA6L1 PALM2AKAP2 TCOF1 ITGB7 MRPL17 ALG12 MAGOH NOP53 MRPL18 H2AC13 GJC1 HSCB ZNF574 DDX6 EP300 AKR7A3 CRLS1 FRG2 MRPS24 ESPN HSPE1-MOB4 DSN1
TMED2 SAMD4B PTK2 RBM42 TAF12 PET117 PPIL2 YY1 CFD PPP1CB SFSWAP TIMM29 MTG2 MRPS18C MRPL23 MINDY2 GNL3 DPY19L2 HNRNPR STN1 MINDY1 H2AC8 ARMC6 TMEM127 NAA20
PRAMEF6 MRPL13 EXOC4 SLC16A5 LTB4R2 CEP192 LSM6 SGPP1 PNISR H2AC6 TFDP1 CARM1 HCRTR1 B3GNT3 CFAP20 MRPL39 RPL37A STARD7 ARL4D ZNF468 HMGN2 NKAPD1 ICE2 RPP38 ZNF506
DNAJC8 RNF40 GTF3C1 MRPS26 CTPS1 ADAT2 NCKAP1 XRCC5 NUBP2 ERCC4 INTS8 PNRC2 SEC61B PRPF18 CPAMD8 EMC4 SRRM2 MIS12 ATP2C1 TGFB1I1 ORC5 POC1A RPS27 NUP35 DEXI
EGLN2 MED29 ZBTB35 HUS1 DAP3 PCDH1 FTSJ3 COX6A1 STON1-GTF2A1L ACACA SGF29 PSMD8 COG1 H2BC10 MEAF6 PPM1J LIN54 TMEM82 DPH2 USE1 ZNF254 TRIM49C VRK1 INTS2 INTS14
HAPLN4 PSMG1 EPS8L3 CUL2 EFR3A MKRN1 ELMOD3 GALP SKIC2 MRPS22 ZCCHC9 TIMM22 OR1E2 PDCD5 THG1L OR1D2 INTS12 TMEM69 POLQ UQCRC2 LAMTOR3 VPS37C COX15 YPEL1 ODR4
NDUFA8 SLC9B1 HEATR3 GRAMD1A CCT8 UBE2H MYO1H BDP1 MYBL2 CLTB PIGH PDK2 ATP6V1D POLR3C SUGT1 PGPEP1 SLC35G3 NFKBIE CYP4F11 EPOP FAM219A URM1 SON DHX9 CHMP1A
CASQ2 DDX39A PSMB1 H2AC4 THUMPD1 HYDIN SLC4A5 TYW1B RTRAF SETD2 SYPL2 LSP1 ZNG1E RPL30 TMEM130 ACTR10 RNF14 DNAJB1 FLII RNF103 MRPL50 CEP97 MED20 C1QTNF4 CYP2A13
FOXD4L6 ANLN COX6C RNASEH2A LARS2 SMUG1 SNAP23 HMCES PDCD6IP VPS33A ZC3H7A TADA2A RPL36AL TVP23C FOXM1 OR1J1 STIMATE-MUSTN1 LIN37 NELFE C17orf58 GTF2F1 NUP62 NDUFB10 NLRC5 AATF
CCDC137 ICMT MEX3A EIF2B5 CDK4 CHCHD2 CCDC9 ERBB2 RHOA CPT2 BPTF UBE2L3 TOP1 DPM3 KIAA2013 DDX19A FTH1

Screen: Cell-essential genes in NCI-H1650
To identify gene hits at an FDR < 0.05, ORCS estimated FDRs for the CERES Avana dataset using customized gold-standard positive and negative sets of genes. The custom positive set included genes essential in at least 90% of cell lines in both the CERES Avana dataset (PMID:29083409) and the 10 lines included in Bertomeu et al. (PMID:29038160). The custom negative set included genes essential in zero cell lines from one of the two datasets and in <=10% of the other dataset.
Cells: NCI-H1650 (Lung Adenocarcinoma Cell Line)
Setup: Timecourse, 21 Days
Phenotype: cell proliferation
